CPC006 RMUGS 6H-7b-cis-10.0
Homo sapiens, Enrichr library LINCS L1000 Chem Pert

Set type: genes differentially expressed after treatment with a drug or compound
Resource: https://clue.io/

Up-regulated or higher (93):
DPY19L2P2, ERLIN1, CPS1, CENPM, RETREG2, HLTF, ALDOB, HADHA, NR2F6, PKP3, DICER1, FNBP1, ADH5, GTF2E2, FAM163A, HEBP1, RARB, PMP22, TMEM267, CDK10, BBX, SMC1A, COG7, ZNF586, IGHM,
BOP1, AFM, DEFB1, MTHFD2, FOXI1, PTK2B, ATP2A3, HERC2P3, C9, ST3GAL6, BBS4, SPACA9, MVB12B, SYNGR3, TSPOAP1, HSP90B1, MELK, ARHGAP22, COX5A, ATP6V0E1, ABL1, CD7, CEP97, CD86, ITGB3,
CDK5R1, PMPCA, DEXI, DSG2, BABAM2, PHGDH, ABHD2, AMT, KNOP1, PPIG, HSPH1, FN1, NPBWR2, TMEM258, CLCN7, C6orf62, NREP, GNRHR, RNF34, HCG4, RBFOX1, EPOR, CCNF, EML3, CDV3,
ECEL1, GULP1, PNLIPRP2, CEP135, EPS8, CDHR1, GYPA, CACYBP, BSPRY, NR1H2, MBNL2, ADAM20, INVS, CYTH1, LOXL1, AMZ2, DNPH1, CD6

Down-regulated or lower (67):
AMDHD2, AOX1, AP1S1, ASMT, ATP2B3, ATP2C1, BIRC5, CCNC, CEP76, CHML, CLCNKB, COPS7B, COPZ1, CTTN, CXCR5, DHDDS, DHX38, DNM1L, DUSP6, EDA2R, ELN, GNRHR, HUNK, HUS1, INF2,
IPO7, ITCH, KDM4A, KLHL9, LBP, LMF2, LSM14A, MARS1, MPZL1, MSX1, MTCL1, NPEPL1, NPM1, NPM3, NQO2, NR4A2, PCBD1, PKLR, PLP1, PLS3, PLSCR2, PLXDC1, PLXNA1, PRX, PTMA,
PTPN21, REEP4, RIMS2, RPA1, RREB1, SERPINB13, SLC29A1, SLC38A6, SPINK2, SRC, TAF1D, TGM1, TMEM106C, WNT7A, WSB2, ZNF821, ZNHIT3
